Organism: Mus musculus (genes given as human orthologs)
Source: ChEA3 benchmark signatures
Content: genes that go up after a single transcription factor is knocked out, knocked down or overexpressed (GEO study)

Genes (272):
FAM117A SH3BGRL VASP RPS23 TCP11L2 CPM CSDE1 IFI30 RAB1A RPL10A HSPA1B TSC22D1 ATF4 SCGB1A1 CCR7 PLEK ZFAND5 LGI3 GLUL COQ10B CCL17 SRSF2 SAR1B SAT1 FCGR3A
RPL4 IL1B SERINC1 RPL11 PTP4A1 LGALS3 CD81 GAPDH CLINT1 ARL1 ARF4 PI4K2B MYL6 DDX17 RPL41 GZMA IFI27 H3-3A VIM FGFR2 SRSF7 CYB5R3 CDH16 ANXA3 RPS7
LILRB4 FDX1 RPL9 NPM1 ALOX5AP SFTPD TYROBP PSAP MARCKSL1 C1QA RPS12 SELENOK H3-3B HEXIM1 ARG2 PLAC8 LCN2 PRPF8 NME2 DENND5A IL33 SPP1 HERPUD1 PFN1 RPL35A
PLAGL1 HADH OSER1 CD14 PPIA PTGS2 RPS15A RAP1A EIF4A2 SLC12A2 VMP1 RPS9 MYLIP SUMO2 LPL ECI1 GPRC5A FCER1G CYTIP CCRL2 THBS1 ITGB2 CYBA CYBB RAPGEF2
RAMP3 CD36 SLC38A2 CST3 PPIC CAT PPP1CA LSP1 S100A8 TPM4 NPC1 TOMM20 RPS3 CAP1 RPS27L SFTPB DDX5 BAIAP2L1 ACTG1 SELENOF CALM2 ATP1B1 FXYD5 ANXA4 ITPRID2
RPS24 SERP1 WDR1 RGCC LGALS1 LAPTM4A CLIC4 SRGN CISH AMD1 SEPTIN7 CXCL2 IFITM3 HSPA1A RPL36A RCAN1 RPL12 S100A9 HSP90B1 APOE B2M NRN1 MPC1 TMSB4X SQSTM1
MSN CTSD FLNA MRC1 SRSF3 P2RY10 CD83 HNRNPF PICALM MYH6 TLR2 PTBP1 CD200 EZR NPTN DHX15 UBE2D3 YWHAQ WLS SLC16A1 LCP1 EIF4A1 PNP CTSH SPCS2
NEDD4 PSMB7 MANF BASP1 CCL5 ARF1 MPEG1 VASN DNAJA1 EIF5 EMB CCT6A TMSB10 CLEC7A CTSS FPR2 ENPEP MYH7 APLP2 ETV5 RPL5 MYC MGST1 DDX3X RPS25
TNFRSF12A ACTR3 RPL19 NR1I4 OAT SNX2 EIF1 EIF3E ARL6IP5 ANXA1 CLEC4E TGM2 CD53 PKM KLF4 SLC3A2 CSRP1 RAB7A XDH RNASE4 RAP1B CD9 IL18 PSMB4 RBM7
IL1A H2AZ1 ATP6V1A LGALS9 TNFAIP3 ITM2B PSMB9 KRT23 PDIA3 ERRFI1 PLBD1 ATP6V0D2 HBEGF HSPA5 APOC1 ASAH1 CD68 DNAJB9 EEIG2 KRTAP17-1 CSF1R ACTB APP MAOB CD44
CTSZ RPS10 PCNA CLU GSTT1 ATP5F1B PLET1 WSB1 RPS2 CNBP NFE2L2 SGK1 CDC42 CAPZA2 NIPAL1 PSMD8 CD52 MAFF ANG GJB6 ATF3 SRSF5

Experiment: STAT3 DEFICIENCY MOUSE GSE6846 CREEDSID GENE 85 UP
